# prochlorperazine-455

Organism: Homo sapiens
Source: Harmonizome dataset CMAP Signatures of Differentially Expressed Genes for Small Molecules
Set type: small molecule perturbation
Association: gene-small molecule associations by differential expression of gene following small molecule perturbation
Measurement: gene expression by microarray

Increased expression (99):
- AFF1 (ALF transcription elongation factor 1)
- AGMAT (agmatinase (putative))
- AKAP13 (A-kinase anchoring protein 13)
- AMBRA1 (autophagy and beclin 1 regulator 1)
- APCS (amyloid P component, serum)
- ATXN2 (ataxin 2)
- ATXN2L (ataxin 2 like)
- BAZ2A (bromodomain adjacent to zinc finger domain 2A)
- BBOF1 (basal body orientation factor 1)
- CA12 (carbonic anhydrase 12)
- CCNG2 (cyclin G2)
- CCZ1B (CCZ1B vacuolar protein trafficking and biogenesis associated)
- CEP76 (centrosomal protein 76)
- CHMP1B (charged multivesicular body protein 1B)
- CLN8 (CLN8 transmembrane ER and ERGIC protein)
- CNTFR (ciliary neurotrophic factor receptor)
- COBL (cordon-bleu WH2 repeat protein)
- COX5B (cytochrome c oxidase subunit 5B)
- CSH2 (chorionic somatomammotropin hormone 2)
- CSN2 (casein beta)
- CYP1A1 (cytochrome P450 family 1 subfamily A member 1)
- DDIT4 (DNA damage inducible transcript 4)
- DELE1 (DAP3 binding cell death enhancer 1)
- DPY19L1 (dpy-19 like C-mannosyltransferase 1)
- DRP2 (dystrophin related protein 2)
- EFNB3 (ephrin B3)
- EGFR (epidermal growth factor receptor)
- FAM110B (family with sequence similarity 110 member B)
- FARP1 (FERM, ARH/RhoGEF and pleckstrin domain protein 1)
- GAB2 (GRB2 associated binding protein 2)
- GAS7 (growth arrest specific 7)
- GATAD1 (GATA zinc finger domain containing 1)
- GP2 (glycoprotein 2)
- GRIP2 (glutamate receptor interacting protein 2)
- H2AC25 (H2A clustered histone 25)
- HECA (HECA ribonucleoprotein granule regulator)
- HLA-G (major histocompatibility complex, class I, G)
- HPGDS (hematopoietic prostaglandin D synthase)
- IGFBP3 (insulin like growth factor binding protein 3)
- IL11 (interleukin 11)
- ILK (integrin linked kinase)
- INSIG1 (insulin induced gene 1)
- KIF5B (kinesin family member 5B)
- KLHL24 (kelch like family member 24)
- LDLR (low density lipoprotein receptor)
- LPIN1 (lipin 1)
- MAN2A2 (mannosidase alpha class 2A member 2)
- MBNL2 (muscleblind like splicing regulator 2)
- MFAP2 (microfibril associated protein 2)
- MNT (MAX network transcriptional repressor)
- MRNIP (MRN complex interacting protein)
- MST1 (macrophage stimulating 1)
- MVK (mevalonate kinase)
- MXD4 (MAX dimerization protein 4)
- MYL12B (myosin light chain 12B)
- MZF1 (myeloid zinc finger 1)
- NCR1 (natural cytotoxicity triggering receptor 1)
- NDRG2 (NDRG family member 2)
- NEAT1 (nuclear paraspeckle assembly transcript 1)
- NFIB (nuclear factor I B)
- NIPAL2 (NIPA like domain containing 2)
- NOP16 (NOP16 nucleolar protein)
- NPPA (natriuretic peptide A)
- NR2F2 (nuclear receptor subfamily 2 group F member 2)
- NUP160 (nucleoporin 160)
- PAIP2B (poly(A) binding protein interacting protein 2B)
- PCSK7 (proprotein convertase subtilisin/kexin type 7)
- PILRB (paired immunoglobin like type 2 receptor beta)
- PIP5K1A (phosphatidylinositol-4-phosphate 5-kinase type 1 alpha)
- PNRC1 (proline rich nuclear receptor coactivator 1)
- PPFIBP1 (PPFIB scaffold protein 1)
- PRG3 (proteoglycan 3, pro eosinophil major basic protein 2)
- PTGDS (prostaglandin D2 synthase)
- PTPN7 (protein tyrosine phosphatase non-receptor type 7)
- RABGAP1 (RAB GTPase activating protein 1)
- RNF44 (ring finger protein 44)
- RPS11 (ribosomal protein S11)
- RUNDC3A (RUN domain containing 3A)
- SBNO2 (strawberry notch homolog 2)
- SEMA6D (semaphorin 6D)
- SFRP4 (secreted frizzled related protein 4)
- SFTPC (surfactant protein C)
- SFXN3 (sideroflexin 3)
- SLC13A3 (solute carrier family 13 member 3)
- SMAD3 (SMAD family member 3)
- SPDEF (SAM pointed domain containing ETS transcription factor)
- SPTLC2 (serine palmitoyltransferase long chain base subunit 2)
- TCF3 (transcription factor 3)
- TCP11L1 (t-complex 11 like 1)
- TMPRSS2 (transmembrane serine protease 2)
- TNFRSF21 (TNF receptor superfamily member 21)
- TP53I11 (tumor protein p53 inducible protein 11)
- TRAF4 (TNF receptor associated factor 4)
- TRIM33 (tripartite motif containing 33)
- TRPV1 (transient receptor potential cation channel subfamily V member 1)
- VGLL4 (vestigial like family member 4)
- VPS35L (VPS35 endosomal protein sorting factor like)
- ZFP36 (ZFP36 zinc finger CCCH-type)
- ZNF335 (zinc finger protein 335)

Decreased expression (99):
ABCA11P, ABCG4, ASB9, ATXN8OS, B3GNT3, BMP10, C2CD2, CALB2, CAV3, CCDC91, CD300C, CHD2, CIDEB, CPTP, CRIP2, CRYAB, CYB5R3, DAAM2, DCAF10, DCSTAMP, DIO3, DNAI1, DNAJB14, DNMT3A, DTX4,
DYNC1I1, DYNC1LI1, DYRK3, ECM2, EGFL6, FAH, FAM86C1P, FASTKD3, FBXO5, FGFBP1, FHL3, FLVCR2, FOXC1, FOXD1, FOXI1, GRWD1, H1-2, HCG9, HTR1B, KCNS1, KIR2DL3, KRT1, LRRC20, LRRC49, LZTS3,
MATK, MGC2889, MLST8, MOXD1, MRPL12, MRPL44, MSX1, NCS1, NR2C2, ODF2, PAFAH1B2, PAK1IP1, PFKFB1, PHEX, PIGH, PLA2G12A, PLCXD1, PRF1, PRKAR2B, PRRG2, PSAT1, RANBP6, RIPPLY3, RNF39, S100A1,
SDC3, SEMA7A, SERPINB10, SLC17A4, SLC66A3, SPOCK1, SURF2, SYT2, TAGLN, TCIRG1, TET3, TGFBRAP1, TMEM115, TMEM176A, TMEM53, TMPRSS5, TP53BP1, TRPM2, TVP23B, UNC93B1, WNT16, ZNF652, ZNF668, ZNF7
